Gene set: Basic Helix-Loop-Helix Sharp1 Mll-Af6 GSE95511 1
Species: Homo sapiens
Database: Enrichr library RNAseq Automatic GEO Signatures Human
Study: GSE95511
Set type: genes differentially expressed between conditions of a GEO RNA-seq study

Up-regulated or higher (250):
PICK1, VENTX, ZNF366, TNFSF13B, GALNT6, GIPC1, CPS1, NCEH1, BAIAP2, RGS14, TMBIM1, RHPN1, CDKN1A, MEIS3, STK40, HLA-H, UBTD1, FNDC3B, DYNC2H1, CMTM3, TMF1, TNFRSF10B, SLC9B2, CFAP99, CAB39L,
PLK3, EMILIN2, TRIAP1, GDE1, FAM187A, HRH1, ATP6V1A, SLC43A2, CD300A, ANPEP, GABARAPL1, UNC119, QPCT, PDE4B, CARNMT1, SORCS2, LMTK3, CD82, MFSD12, GLCE, RPL36A-HNRNPH2, TOM1, ACSL1, UPB1, CPEB4,
APOBEC3H, TMEM121B, ADM, TSEN34, TRIP6, TRIM16, ST6GALNAC6, C3AR1, TMEM43, RAB3D, PTPRO, GCNT2, PANX2, GYS1, TRIB2, PCDHB15, CYGB, MEFV, CTNND1, ITGAX, PLCB3, ST3GAL6, BCL3, DNAJC12, TFEC,
TRIM16L, FOSB, CLSTN2, KIFC3, OSGIN1, BRF2, AC127070.1, MAPRE3, PCDHB8, RAB5IF, GPNMB, NPTN, LMAN2L, TMC6, LTV1, BRD3OS, TP53INP1, GNS, ATP2B1, CLSTN1, PIR, ATP6V0A1, ANKRD46, NPDC1, RNF149,
BP-21264C1.1, PPP1R27, IRGQ, BAX, FDXR, LRRC25, CEBPD, TECPR2, BCL2A1, SLC15A3, AMMECR1, CSF2RB, TWF1, TLR4, RTL5, PPP1R16A, CHRNE, GNG7, TLE3, AGTRAP, SESN3, MANSC1, RELL2, SIGLEC1, ZACN,
PLCB2, SLC45A3, CCND2, KIAA0408, DNAJB2, ARFGAP1, CD63, PGAP6, ALOX5AP, WDTC1, NCF2, GRINA, CCDC88B, RELB, SEMA4B, TRAF4, TNFRSF10C, TANK, MBOAT7, EDNRB, ACOX1, CHPF2, FURIN, PLAU, STX4,
LUZP6, SNAI1, ZNF254, KCNE3, RP11-195E2.2, CORO7-PAM16, POFUT2, PRSS36, RIT1, NRBP1, IL1RAP, NDST1, ZSWIM8, ATP6V0E1, RP11-977G19.10, IL27RA, STK17B, HIP1, ATG9A, STYXL1, MAN2B2, PFKFB3, PFKFB4, DPP9, IGFBP4,
MAP3K12, ZFYVE16, GPSM3, FCGR1BP, PDLIM2, FGD3, BAK1, TRPV2, LGALS3BP, SCUBE1, DUSP6, BTG2, PIP5K1C, ACVRL1, PLXNB1, CNPY2, BMS1P7, PEDS1-UBE2V1, TAF13, VPS25, LRP10, PPP2R5B, NQO1, SGK1, CRISPLD2,
ATP11A, DEF8, SLC39A1, LIF, GGT1, RP11-1319K7.1, RNF11, CTSA, SESN1, ADGRE5, PIK3R5, TBXAS1, NFKBIE, RCBTB2, ARAP1, LAMTOR5, RENBP, DBN1, IL17RA, TNFRSF1A, NUDT16L1, SQSTM1, PLPPR2, SLC67A1-AS, RHOB,
ZMAT3, GALNT2, SPATA2L, STK36, SMPD1, MGAT4B, RAB4B-EGLN2, TOR4A, UBE2H, S100A11, MTCL3, SMIM10L1, ITGAM, MVP, TNFRSF14, NFKB2, PSTPIP1, PRLR, MMP14, ST3GAL2, LIMD2, MCTP1, PHLDA3, CHPF, FSCN1

Down-regulated or lower (250):
CABLES2, OSR2, PTPN14, COMMD1, TGFBR2, PNP, PRR11, BCL2, PTPN9, UAP1, UHRF1, ACY1, CUX2, GATC, ABCB10, HDGF, CNPY3, RDX, TAF9B, RCAN1, FBXO43, TRIM6-TRIM34, RNASE3, CSPG4P13, POLQ,
RAD18, PTPN3, EXO1, RPL22L1, FOXD4L1, CNR2, UGT3A2, EMID1, LBR, SH2D3C, CAPZA1, FOXN2, KIF15, MEF2C, GDA, RNASEH2B, KIF3B, TESC, NRBF2, ZCCHC17, SLC41A1, VTI1B, PRKAR2B, APPL1, RUMY4,
CSPG4, BHLHE41, IKZF2, PCGF5, ASXL1, JADE1, CD79A, OGFRL1, CIT, PIKFYVE, FDPS, NCAPD2, EPAS1, HMGN3, TMEM170A, MEX3C, SUMO2, PPP6R3, PTPN13, PRUNE2, CCDC47, PIP4K2A, ABTB3, PAQR8, RPL19,
SUPT4H1, POGLUT3, RUMY1, TRIOBP, ZKSCAN2, SPC24, CERS2, CTNNBIP1, RMI2, FBXO25, MCUB, FAM120C, ABHD2, RUFY3, HDAC1, STYX, TMEM97, TNIP1, OTUD6B, CCNB2, CCR7, GBE1, C11orf21, CYP1B1, PPAT,
TRMT1L, SHOX2, NCAPH, XRCC2, CELF1, TGM5, SUCLA2, TTC7A, ARL2, PDCD6IPP2, KIF2C, GTF3A, IGLL1, SEPTIN11, SELPLG, RHOG, CFDP1, CEP57L1, IVNS1ABP, DPY19L2P2, CDCA3, NET1, CERKL, C11orf24, SRP9,
EVL, KIFC1, LAMP5, HOXA13, NXT2, TENT5C, H4C5, CORO1C, CNN2, PABPC4, PIGT, ESCO2, STARD7, AC009022.1, KCNN2, NCAPG, PRSS57, KAT7, NPEPPS, PFDN5, GOLGA2P5, MRPL37, RCSD1, ALCAM, GMCL1,
KNL1, FAM234A, KLHL12, CCNA2, SATB1, XPNPEP1, TRIM14, UCP2, BASP1, KIF20A, ANXA2, CDK2, DLX5, RUMY2, CDC20, DDX24, DNA2, EVI5, EXOC5, HOXC4, MUM1, CA8, GZMH, SLC66A3, RAD21,
SACS, ZGRF1, MGAT4A, BMAL2, DUT, MAP4, TMTC4, ATPAF1, C5orf34, FOXO1, SEPTIN6, EVI2A, BMAL1, KLHL20, FANCI, DTL, AFF3, FADS1, FBN2, FAM180B, TENT5A, CDC27, ETS2, LANCL1, OSTM1,
JADE3, GINS3, RRP1B, SNX30, BLTP3A, IDH2, KIAA0040, DCAF12, CKAP2L, SAMD11, UNC79, USP1, NREP, SLC25A30, PNRC2, C5, MPZL1, ZNF709, TCEANC2, DIAPH3, KCNAB2, C1QTNF4, WNT10B, H2AZ2, RNASE2,
LPP, PRELID1, PPIL1, FKBP5, GPR146, CXCR2, CEP55, ATG10, RAD51AP1, PURA, PLAC8, E2F7, ALDH1B1, TMEM243, ZNF618, VAT1L, HNRNPUL2, ADA, KIF4A, TOP2A, PRIM2, VAMP7, NUP54, LRRC14B, WDHD1
